Olanzapine_COLO 205
Homo sapiens, Harmonizome dataset Tahoe Therapeutics Tahoe 100M Perturbation Atlas

Olanzapine perturbation in COLO 205 cell line (Tahoe Therapeutics)

Set type: drug perturbation
Association: gene-drug perturbation associations by differential expression of gene following drug perturbation
Measurement: gene expression by RNA-seq

Increased expression (100):
- LMO7 (LIM domain 7)
- SMAD3 (SMAD family member 3)
- AKAP13 (A-kinase anchoring protein 13)
- MACC1 (MET transcriptional regulator MACC1)
- SPTBN1 (spectrin beta, non-erythrocytic 1)
- SPATA13 (spermatogenesis associated 13)
- LRCH1 (leucine rich repeats and calponin homology domain containing 1)
- PPP1R15A (protein phosphatase 1 regulatory subunit 15A)
- MBNL2 (muscleblind like splicing regulator 2)
- PADI1 (peptidyl arginine deiminase 1)
- CANX (calnexin)
- DSCAM (DS cell adhesion molecule)
- NFAT5 (nuclear factor of activated T cells 5)
- MYH9 (myosin heavy chain 9)
- C6orf132 (chromosome 6 open reading frame 132)
- CTBP2 (C-terminal binding protein 2)
- HKDC1 (hexokinase domain containing 1)
- BCLAF1 (BCL2 associated transcription factor 1)
- SIPA1L2 (signal induced proliferation associated 1 like 2)
- DST (dystonin)
- MYO1E (myosin IE)
- MPRIP (myosin phosphatase Rho interacting protein)
- VCL (vinculin)
- BCL2L1 (BCL2 like 1)
- EZR (ezrin)
- ITGA2 (integrin subunit alpha 2)
- SRRM2 (serine/arginine repetitive matrix 2)
- ITGA6 (integrin subunit alpha 6)
- SAMD4A (sterile alpha motif domain containing 4A)
- MYO10 (myosin X)
- SNTB1 (syntrophin beta 1)
- ARGLU1 (arginine and glutamate rich 1)
- KRT18 (keratin 18)
- CCNL1 (cyclin L1)
- CTNNB1 (catenin beta 1)
- DNAJC15 (DnaJ heat shock protein family (Hsp40) member C15)
- TMC5 (transmembrane channel like 5)
- YAP1 (Yes1 associated transcriptional regulator)
- KYNU (kynureninase)
- AREG (amphiregulin)
- MYO5B (myosin VB)
- SLK (STE20 like kinase)
- DSPP (dentin sialophosphoprotein)
- ARHGAP5 (Rho GTPase activating protein 5)
- EREG (epiregulin)
- XDH (xanthine dehydrogenase)
- SHB (SH2 domain containing adaptor protein B)
- PITPNC1 (phosphatidylinositol transfer protein cytoplasmic 1)
- MGAT5 (alpha-1,6-mannosylglycoprotein 6-beta-N-acetylglucosaminyltransferase)
- SMURF1 (SMAD specific E3 ubiquitin protein ligase 1)
- HIVEP2 (HIVEP zinc finger 2)
- EIF4G1 (eukaryotic translation initiation factor 4 gamma 1)
- APP (amyloid beta precursor protein)
- HNRNPA1 (heterogeneous nuclear ribonucleoprotein A1)
- ADAR (adenosine deaminase RNA specific)
- B4GALT5 (beta-1,4-galactosyltransferase 5)
- FNIP2 (folliculin interacting protein 2)
- DUSP16 (dual specificity phosphatase 16)
- ETV6 (ETS variant transcription factor 6)
- ADAM10 (ADAM metallopeptidase domain 10)
- DIAPH1 (diaphanous related formin 1)
- GAREM1 (GRB2 associated regulator of MAPK1 subtype 1)
- TJP2 (tight junction protein 2)
- PABPC1 (poly(A) binding protein cytoplasmic 1)
- COPA (coat protein complex I subunit alpha)
- PACSIN2 (protein kinase C and casein kinase substrate in neurons 2)
- MAN1A1 (mannosidase alpha class 1A member 1)
- TNFRSF21 (TNF receptor superfamily member 21)
- TCF7L2 (transcription factor 7 like 2)
- USP54 (ubiquitin specific peptidase 54)
- SEPTIN9 (septin 9)
- EPS8 (EGFR pathway substrate 8, signaling adaptor)
- NEBL (nebulette)
- FAT1 (FAT atypical cadherin 1)
- RBM47 (RNA binding motif protein 47)
- FAM120A (family with sequence similarity 120 member A)
- TJP1 (tight junction protein 1)
- SLMAP (sarcolemma associated protein)
- IGF2BP2 (insulin like growth factor 2 mRNA binding protein 2)
- MAP4K4 (mitogen-activated protein kinase kinase kinase kinase 4)
- FZR1 (fizzy and cell division cycle 20 related 1)
- ZNF292 (zinc finger protein 292)
- SYNE2 (spectrin repeat containing nuclear envelope protein 2)
- MLPH (melanophilin)
- STK24 (serine/threonine kinase 24)
- EFNA5 (ephrin A5)
- SPRED1 (sprouty related EVH1 domain containing 1)
- TACSTD2 (tumor associated calcium signal transducer 2)
- ATP2C2 (ATPase secretory pathway Ca2+ transporting 2)
- ERN1 (endoplasmic reticulum to nucleus signaling 1)
- PTPRJ (protein tyrosine phosphatase receptor type J)
- SLC7A1 (solute carrier family 7 member 1)
- IFNGR1 (interferon gamma receptor 1)
- RND3 (Rho family GTPase 3)
- GCNT3 (glucosaminyl (N-acetyl) transferase 3, mucin type)
- MTUS1 (microtubule associated scaffold protein 1)
- AKAP12 (A-kinase anchoring protein 12)
- MACF1 (microtubule actin crosslinking factor 1)
- DUSP10 (dual specificity phosphatase 10)
- DTX3L (deltex E3 ubiquitin ligase 3L)

Decreased expression (100):
- GAPDH (glyceraldehyde-3-phosphate dehydrogenase)
- INTS6 (integrator complex subunit 6)
- TPT1 (tumor protein, translationally-controlled 1)
- HLA-B (major histocompatibility complex, class I, B)
- STAT1 (signal transducer and activator of transcription 1)
- STS (steroid sulfatase)
- XAF1 (XIAP associated factor 1)
- NPSR1 (neuropeptide S receptor 1)
- EPSTI1 (epithelial stromal interaction 1)
- PLSCR2 (phospholipid scramblase 2)
- TXNIP (thioredoxin interacting protein)
- RPL35A (ribosomal protein L35a)
- LCN2 (lipocalin 2)
- B2M (beta-2-microglobulin)
- N4BP2L2 (NEDD4 binding protein 2 like 2)
- CYP3A5 (cytochrome P450 family 3 subfamily A member 5)
- ARHGAP26 (Rho GTPase activating protein 26)
- EGR1 (early growth response 1)
- SQSTM1 (sequestosome 1)
- POLR2A (RNA polymerase II subunit A)
- ZMYND8 (zinc finger MYND-type containing 8)
- HCN1 (hyperpolarization activated cyclic nucleotide gated potassium channel 1)
- ACTG1 (actin gamma 1)
- HSP90B1 (heat shock protein 90 beta family member 1)
- HLA-C (major histocompatibility complex, class I, C)
- IFI6 (interferon alpha inducible protein 6)
- PRKCA (protein kinase C alpha)
- SAMD12 (sterile alpha motif domain containing 12)
- RPS6 (ribosomal protein S6)
- RIGI (RNA sensor RIG-I)
- NCOA7 (nuclear receptor coactivator 7)
- MUC20 (mucin 20, cell surface associated)
- PARP4 (poly(ADP-ribose) polymerase family member 4)
- SP100 (SP100 nuclear body protein)
- EGLN3 (egl-9 family hypoxia inducible factor 3)
- GBE1 (1,4-alpha-glucan branching enzyme 1)
- MUC13 (mucin 13, cell surface associated)
- RSAD2 (radical S-adenosyl methionine domain containing 2)
- AHNAK (AHNAK nucleoprotein)
- DDX60L (DExD/H-box 60 like)
- ZBTB20 (zinc finger and BTB domain containing 20)
- RPL34 (ribosomal protein L34)
- FHIT (fragile histidine triad diadenosine triphosphatase)
- MBD5 (methyl-CpG binding domain protein 5)
- AGAP1 (ArfGAP with GTPase domain, ankyrin repeat and PH domain 1)
- RPLP1 (ribosomal protein lateral stalk subunit P1)
- HMGB1 (high mobility group box 1)
- DDX60 (DExD/H-box helicase 60)
- PTMA (prothymosin alpha)
- SLC38A1 (solute carrier family 38 member 1)
- FARP2 (FERM, ARH/RhoGEF and pleckstrin domain protein 2)
- HNRNPA2B1 (heterogeneous nuclear ribonucleoprotein A2/B1)
- AHI1 (Abelson helper integration site 1)
- IGF1R (insulin like growth factor 1 receptor)
- NDRG1 (N-myc downstream regulated 1)
- GMDS (GDP-mannose 4,6-dehydratase)
- VMP1 (vacuole membrane protein 1)
- LOC112694756 (uncharaterized LOC112694756)
- RBM39 (RNA binding motif protein 39)
- NR6A1 (nuclear receptor subfamily 6 group A member 1)
- TMSB10 (thymosin beta 10)
- NF1 (neurofibromin 1)
- MT2A (metallothionein 2A)
- TRIO (trio Rho guanine nucleotide exchange factor)
- H3-3B (H3.3 histone B)
- SSH2 (slingshot protein phosphatase 2)
- RPL12 (ribosomal protein L12)
- VOPP1 (VOPP1 WW domain binding protein)
- ZC3H13 (zinc finger CCCH-type containing 13)
- ANKRD10 (ankyrin repeat domain 10)
- RRBP1 (ribosome binding protein 1)
- CSTPP1 (centriolar satellite-associated tubulin polyglutamylase complex regulator 1)
- DSCAML1 (DS cell adhesion molecule like 1)
- RNF43 (ring finger protein 43)
- RFC3 (replication factor C subunit 3)
- NT5C3A (5'-nucleotidase, cytosolic IIIA)
- RHOBTB3 (Rho related BTB domain containing 3)
- FUS (FUS DNA/RNA binding protein)
- BICRAL (BICRA like chromatin remodeling complex associated protein)
- FBXO39 (F-box protein 39)
- H1-0 (H1.0 linker histone)
- ZDHHC20 (zDHHC palmitoyltransferase 20)
- BTBD9 (BTB domain containing 9)
- HSPA5 (heat shock protein family A (Hsp70) member 5)
- GPX2 (glutathione peroxidase 2)
- TNFSF10 (TNF superfamily member 10)
- EPCAM (epithelial cell adhesion molecule)
- ANXA4 (annexin A4)
- ZMYM2 (zinc finger MYM-type containing 2)
- RAD51B (RAD51 paralog B)
- PARP14 (poly(ADP-ribose) polymerase family member 14)
- MAML2 (mastermind like transcriptional coactivator 2)
- IRF2BP2 (interferon regulatory factor 2 binding protein 2)
- S100A10 (S100 calcium binding protein A10)
- SPDYA (speedy/RINGO cell cycle regulator family member A)
- GCLC (glutamate-cysteine ligase catalytic subunit)
- MEIS2 (Meis homeobox 2)
- PHF3 (PHD finger protein 3)
- IFI27 (interferon alpha inducible protein 27)
- TNFRSF10B (TNF receptor superfamily member 10b)
